Organism: Homo sapiens
Source: Enrichr library L1000 Kinase and GPCR Perturbations
Set type: genes differentially expressed after knockdown, knockout, mutation or overexpression of the named gene
Resource: https://clue.io/

Up-regulated or higher (300):
GUCA1B, LOC257152, EPOR, SEMA3E, KCNA1, ARSF, JAK3, PAX4, KRT83, AVPR1A, MAPK11, CFAP43, ADM2, GJA5, TP73, CXCL2, ZNF221, USP53, THPO, HTRA1, PRX, LOC441204, TSSK2, KPLCE, GPR31,
B9D1, RAB27A, KLK14, PRY, MT4, OR3A2, MAP2K7, CACNA1G, SLC12A9, PAX3, TP53BP1, CYP2A7P1, HHLA1, OR2B6, CC2D1A, SLC7A4, TMPRSS15, DRD2, KIR2DS4, SLC30A4, SLC22A17, OR2F1, POM121L2, CHRNA4, DNASE1,
PAOX, IFT70A, SEMA3D, UNC13A, IFNW1, PROZ, DLGAP2, GHSR, RFX1, LINC03124, ADRA2B, CCDC40, NFKB2, SSTR3, CLCN7, WNT6, B3GALT2, C3orf36, SLC35C1, MC2R, ALX3, FSHB, MYH14, TSHB, DELEC1,
PCDH11Y, PLA2R1, ANKRD53, GRIN2B, L3MBTL1, TPT1, PDLIM4, DSCR4, LMAN1L, FRMPD4, SCAMP5, INE1, TEDAR, PVT1, RNF185, TREH, MINDY1, SYT5, FAM3A, AGTR2, PSORS1C1, MAP2K5, OSBPL7, CHD5, GAS8-AS1,
ZNF205-AS1, CYP21A2, NRSN2, CRYBG2, KSR1, OMP, TNKS, TECTA, EFCAB6, DRC11, CFAP46, MKRN3, NR5A1, LRIT1, OPRK1, OPRD1, GPR68, ACAA1, UBE2J1, PTGER1, LINC00652, PCDHGA11, TRPM8, TMEM143, GTPBP10,
MAGEB3, SLC6A7, RPS15, GUCY2D, RPS6, APC2, SPDEF, DOC2B, NPY4R, CRHR1, ABCC5, DNAJC4, CPLANE2, NOX3, SIGLEC8, GDAP1L1, H1-1, PCDHB8, KCNJ5, KIF25-AS1, TEX12, CPQ, ETV2, RIC3, CACNG2,
ADGRB1, NIT1, IFNA2, CRELD1, FBXW10B, ZNF771, TBC1D8B, PCDHGB6, NUDT18, ALOX12B, KLF17P1, SOX1, ANP32CP, CADPS, HFE, F2RL3, KCNH6, IQSEC2, PEX16, KLK13, EDA, PROP1, RHAG, VPS16, TSSK1B,
CDK20, SUGP1, HPS1, TARS2, BET1L, MGAT5, RFPL3, HSD17B14, OR7E87P, SMAD5-AS1, CRYBA4, IL23A, DNAJC17, ARL2BP, EPO, FN3K, AVPR2, ACVRL1, SEMA4F, ZNRF4, NME3, GJC2, GH2, GCK, BMP3,
PDE4A, PCDHA10, CIAO3, C5AR2, CYP11B1, SLC22A14, FRMD1, C6orf47, LINC01963, ZFTRAF1, ADAMTS12, MYO7B, TRADD, LOC79999, DMC1, LOC220077, CACNA1I, MTNR1B, GNAT1, DNAJC28, SYP, NFKBIL1, LRRN2, CPT2, ARHGEF4,
P2RX3, PCDHA2, CLUL1, SLC1A7, CLDN17, ZNF287, LUC7L, TBX4, RHBDL1, VEZT, CABP2, CHMP6, WHR1, PRSS50, MIP, PRDM9, TSR3, SOX14, HECW1, CALY, ATP2B3, HTR4, DRD3, C22orf31, HSPA4,
IFT54, NEUROG3, ABCD2, KCTD17, PSPN, PCDH11X, LY6G6E, AGFG2, RFX3, LIMS3, ICAM5, H4C7, LOC400084, NOVA2, RGS6, ACOT11, DIPK2B, SLC34A1, MED25, KCNA10, GNRHR, MCF2, RPS14, TTC22, MYO15A,
CDH20, TCP10L, GHRHR, ADAMTS7, SLC6A2, OR3A1, ADRA1A, RAB6B, GJA9, GPR50, NOS1, GLI2, HEYL, ADAM18, IL9R, MGAT3, CCT8L2, TULP1, P2RX6, WFS1, NPVF, CNGB1, HSPA12A, EFNB3, DKFZP434A062

Down-regulated or lower (299):
PSG11, CAMKK2, TOP3A, KMT2A, TTLL5, SFI1, ZNF549, NUDT7, TMUB2, PPP1R3D, TACR1, WWP2, HMGXB3, TAT, CEP104, CLTA, GLE1, S1PR2, MIS18A, NUP188, SNX6, MLLT10, DCAF15, ELK4, SNTB2,
MALT1, GTPBP8, NUP85, CISD1, RUNX2, LARS2, POLR1F, GNL3LP1, ERC2-IT1, LY6G5C, UBAP2L, PI4KB, UBN1, SIM2, WNT10B, PANK4, AURKA, NFX1, TRAF2, INTS7, NR2C2, ZCCHC4, GMEB1, CCDC82, PLK4,
PLAAT2, CACTIN, ZNF592, APBA1, GABRR2, ZNF384, QSER1, TDP1, HOXA2, ADARB1, CD320, TMEM11, ZZEF1, SUV39H2, ARNT, NUP54, RPS23, ICMT, DPF3, EPS15L1, ZNF355P, HNRNPD, AHI1, FBXO22, CDK13,
CTDSP2, EPCAM, BTK, RNPS1, NRF1, LOC100505960, SKP1, CDC25C, SMAD4, ARMC8, APAF1, ADAM3A, SPECC1L, TRPC3, SZRD1, NPC1, DENND4B, SEC14L3, SNRPB, KHDRBS1, CHRNB4, DDX19A, FAM110D, MTMR2, EYA3,
RNF121, AVL9, NADK, CDK6, HOXC13, ZXDB, MINDY2, CNR1, JPT2, NF2, BRPF1, AAK1, ATAD5, CHTOP, MARK3, PEAK1, SMARCD1, H2AZ1, AP4E1, TIMM50, LDHB, SDHB, SNX13, GABRR1, SPTLC2,
TNRC6B, DNM1L, CHN1, PHF8, GK3, METTL16, KRTAP5-9, C2CD2L, FAM20B, ZNF208, SEPTIN7, C1orf159, MUSK, IFT122, SETDB1, U2AF2, TRMO, PPP1R3A, ADAM20, EPHB1, RPS6KA3, POLG, CYP2A7, KIR3DX1, REST,
DNAJB5, STAMBPL1, ATF7, PHF2, USP22, ARIH2, ARHGAP24, SLC14A2, PISD, RDH8, NMT1, FAM106A, PRKAA2, VPS53, EXTL3, CDC42EP2, TRMT9B, CLCN1, ZNF335, DHX34, TDRD1, TFEB, CCDC70, TYMS, EXOG,
PRRC2B, SLC9A8, SHMT1, H1-6, RPL32, RPSA, SBNO1, APC, POU3F1, GGA3, CENPF, CDC14A, GRM8, LRCH1, IL17A, SLC41A3, SLC11A2, CEBPA, ZNF276, OTUD7B, UIMC1, TNP2, NCBP1, PPARG, MRTFA,
MIOS, BTBD7, HADH, PHEX, RPL9, TBC1D2B, FBXO42, TBC1D1, POLDIP3, RPS2P45, COX10, IL2, MOCS2, GPATCH3, TSFM, PPP6R1, CYP2F1, SLC5A7, SOS2, CASC3, PRUNE1, KCNA2, SENP3, DIAPH1, SLC35A3,
KANSL3, KRTAP9-9, RAD54L2, RPS27, HINFP, NUP160, TAS2R7, SMC4, SLC6A6, UNC5C, SLC25A40, TCERG1, LRRC37BP1, PTPN1, RBMXL2, RPS15A, SLC4A5, DICER1, ZP2, SCYL3, OPRM1, BMP8B, TAS2R9, RABIF, PIGO,
TTTY2, PURG, SMG6, USP12, MED31, WASHC5, CDK4, TLE1, LOC100130331, IKZF4, HOXA6, RPL3L, GTSE1, ZNF556, CDKAL1, ZNF614, RSU1, GPR18, TRAPPC10, OR2H2, SPTAN1, MTOR, NAG18, GGA2, SPICE1,
SNW1, RNASEH2B, TMLHE, HNRNPA3P1, WIPF2, LOC51145, RFXAP, ZIM2, NEMP1, KCNV2, HERC3, TNNI3K, ARPP19, GTPBP1, PHTF2, FANCA, THAP11, ACTB, NDUFAF5, IL4, MIA2, CCDC47, HRH4, VPS13D

Gene set: GPER knockdown 96h A375
